# RAB23

Organism: Homo sapiens
Source: CM4AI KOLF21J CRISPRi Gene Perturbation Atlas, Harmonizome

Up-regulated genes (183):
PROP1 ETV2 UBA7 NXNL1 POSTN TBC1D3I CPSF1 NPY2R CBLN3 CDH22 TCAP ARMCX4 ITGAM TEX13B FAIM2 CLSTN2 APOF GRP GCOM1 PIMREG DKK2 MB SAMD5 DMP1 CA5A
PATZ1 ZMIZ2 USP50 CDH10 OR52E2 DLX3 DOK2 RHOJ F2 SLF2 BAIAP3 NPIPA3 RGS8 INTS6L ZFX PNLIPRP3 CARD16 OVOL1 TSGA13 MESP1 DEFB135 TMEM52 PRMT6 PTK6 SERPINB1
OTUD6A VPREB3 POFUT3 C2orf78 C17orf113 ANKUB1 MAPK8IP2 FCN3 POU1F1 ZNF441 TTL ALDH6A1 GBA1 LOC124903372 KIF13B POF1B APOL1 SMIM22 NPHP3 DYNLRB2 SCRIB IMPG2 UNC119B TIMD4 OR52E5
PAX3 MT3 MUCL1 STMN4 CHRNB3 TMEM156 LRRD1 GLT1D1 ZNF609 ZBED4 FBN1 GJA4 ZNF549 TIE1 SHD KIF19 EARS2 SLC22A14 MTMR2 LHPP CCER2 PRKD1 RBBP8NL FAM177B DGCR6
TNMD MORN5 GBA3 TEX29 COL15A1 GTSF1 ZBTB9 APOL2 PPP1R36 CRHBP STXBP5 CMPK2 DEFB131B HBA1 PDCD1LG2 ITGA8 GLYATL3 PCMTD1 VSTM2A RNF39 IL19 COX8C INPP5J OR6C70 NUDT19
SLC35G6 TSEN15 CTSW MTFR1L VTN OVOL3 GNGT2 KRT80 SOAT2 CAVIN1 CHRNG PPP1R3A PCDHGA4 IFNK BIN2 KCNN2 PLK5 KCNA2 PPP1R35 DAB1 TRIM77 IRF6 SLC12A3 KCNC2 HLA-DMB
C22orf42 ABHD13 CYP4A11 PWWP2A FBXW4 ST6GALNAC1 PTCRA ATP6V0D2 SLC51B GGA1 RBMS3 CPSF4L PTH CYP1A1 NR0B1 DCAF16 FOXR1 CARD9 CYP4F12 THSD8 ACSBG2 ZPBP HAND1 NDC1 APOBEC4
AKR1C2 HPX CYBB LMAN1L TLE6 FSHR STK36 BCL2L15
